Organism: Homo sapiens
Source: Harmonizome dataset Tahoe Therapeutics Tahoe 100M Perturbation Atlas
Set type: drug perturbation
Association: gene-drug perturbation associations by differential expression of gene following drug perturbation
Measurement: gene expression by RNA-seq

Increased expression (100):
GAPDH, NAMPT, FN1, MCL1, RPL3, EEF2, CXCL8, LOC112694756, HSP90AB1, HSPA5, ELL2, TRIO, SPTBN1, FLNB, TNFAIP3, SLC2A3, OGA, SPAG9, GPRC5A, DDIT4, ERRFI1, TM4SF1, TNIP1, ERO1A, EZR,
TXNRD1, MSN, CRIM1, ESYT2, PGK1, EIF4A1, LDHA, UBC, POLR2A, ARRDC3, HSPA8, DYNC1H1, LAMC1, NUP58, PPIA, RTN4, UBA6, GBE1, MKI67, ATP13A3, CD109, ITGB1, PKM, TBC1D8, WDR45B,
CTSL, FLNA, PDGFA, NEK7, TGFBR1, ITPRID2, MYOF, NCKAP1, APLP2, HNRNPA2B1, TOP2A, PJA2, MGAT5, SOD2, PCBP2, RASSF8, BIRC6, TPI1, SLC38A2, ECT2, MYH9, HNRNPA1, NDRG1, STARD4, CXCL5,
UBR4, FAM13A, TPM3, HELZ, KDM6A, EEF1A1, RAI1, CDC73, POTEF, ADAM9, FNDC3B, NONO, HOOK2, PPFIBP1, EPB41L3, APP, H1-4, GRAMD1B, MYO10, CTNNA1, CNOT1, PDIA6, TGFBI, EIF4H, BRWD3

Decreased expression (100):
PDE4D, CD55, PSD3, VIM, CDH13, PDE10A, PDE3A, NALF1, DPP10, MAML3, PLCB1, PITPNC1, COL5A2, ADAMTS6, PRKN, CYP1B1, SMYD3, PLEKHA5, RPLP1, P3H2, TPT1, RPS6, RPL35A, LSAMP, PTMA,
ZC3HAV1, PTPRM, RPS8, IMMP2L, ADARB2, MDM2, PDLIM5, CADM2, CTNND2, ANTXR1, HERC4, ATRX, HSP90AA1, KIAA0825, RPL31, NCKAP5, TTC28, RAD51B, DST, RBMS3, PCBP3, RPL34, EXT1, RPL9, DHRSX,
SEMA3A, AGAP1, SLC7A11, ASH1L, BCAS3, RPLP0, RPS24, WARS1, MAP7, SPOCK1, CUX1, COL4A5, PDE7B, PCDH15, AUTS2, ZBTB20, RPL26, FNDC3A, SOX4, TENM3, XYLT1, RPS14, BPTF, RPS27, CLIP1,
SH3KBP1, STEAP1B, ERC2, ADGRD1, INTS6, ZSWIM6, MBD5, S100A6, VCL, DOCK5, RTN1, R3HDM2, RANBP17, NT5C2, EXOC4, AEBP2, IFIT3, SLC7A2, PRELID2, PDE1A, RAB31, TPM4, RIGI, RPL12, THSD4

Gene list: Decitabine_NCI-H460
Decitabine perturbation in NCI-H460 cell line (Tahoe Therapeutics)
